# ECI2

Organism: Homo sapiens
Source: CM4AI KOLF21J CRISPRi Gene Perturbation Atlas, Harmonizome

Up-regulated genes (198):
ABCB10, ADAM2, ADGRB1, ADPRH, AFF4, AGAP2, AIRE, AKAP14, ALPG, ANKRD55, APOO, ARG1, ARX, ASCL3, ATG4D, ATP2B3, ATP6V1G1, AURKB, BARHL1, BOP1, C17orf113, C1GALT1C1L, C20orf204, C2CD4B, C3orf80,
C6, CACNG3, CAGE1, CALHM3, CATSPERZ, CCDC32, CDH5, CDKN2B, CGB2, CHRNA2, CHRNG, CIAO1, CKAP2L, CNTN6, COMMD2, COX4I2, CPB1, CRYGN, CXorf65, DIRAS3, DMRT1, DNAJC5G, DUSP23, DUSP29, EED,
EPO, ERVV-1, EVPLL, EXOC3L4, FBXO31, FETUB, FGF16, FGL2, FOXC2, G6PC1, GALM, GALNT5, GBA1, GMFG, GNG8, GNL2, GRB10, GREM1, GRXCR2, GSTM5, HAVCR1, HES2, HPR, HSPB9, IFIT1B,
IL17B, IL21R, IL22RA1, IL34, IL6, IQCE, ITPK1, KCND3, KCNE2, KHDC1L, KHSRP, KIAA1755, KRT86, LGALS2, LMNTD1, LY6G6C, LY96, MAB21L2, MAGEA2, MARCOL, MAS1, MEIOSIN, MFRP, MICU2, MLN,
MS4A15, MS4A5, MSX2, MTHFD2, MTMR6, MUC22, MVP, NAMPT, NAV1, NDUFV3, NKIRAS2, NKX6-1, NPIPB9, NR0B1, NUP133, NUP214, NUTM2D, OLFM4, OOSP4A, OR1B1, OR2A5, OR51I2, OR52E5, OTP, OTUD6A,
P2RY10, PABPC1L2A, PARVA, PATE2, PCDHAC2, PCDHGB3, PCDHGB5, PCGF6, PHF24, PIGP, PLCD4, PLVAP, PNMA6F, PRAM1, PROM1, PRSS41, RAC1, REC114, RNF150, RRAD, RSPH10B, RSPH4A, RSPO1, SAMD5, SCML4,
SCN3A, SEPTIN14, SERPINC1, SFTA2, SIX2, SLAMF6, SLC22A24, SLC26A4, SLCO5A1, SNAPC2, SP9, SPINK13, SPMIP10, STAP1, STING1, STMND1, SULT2A1, SYTL4, TAAR2, TEX19, TFAP4, TIGIT, TMEM131L, TMEM139, TMEM86A,
TMIGD2, TNC, TNFRSF14, TPSD1, TRH, TRIM74, TSSK6, UCP1, ULBP1, UNC45B, UNCX, VAX2, VPS72, VSIR, WDR64, YTHDC2, ZCCHC12, ZEB2, ZFAT, ZIC1, ZNF396, ZNF556, ZNF703
